carteolol-1340
Homo sapiens, Harmonizome dataset CMAP Signatures of Differentially Expressed Genes for Small Molecules

Set type: small molecule perturbation
Association: gene-small molecule associations by differential expression of gene following small molecule perturbation
Measurement: gene expression by microarray

Increased expression (98):
ACOX3, AGPAT4, ANKRD26, AQP1, ARHGAP10, BAD, BIK, BMPR2, BTN3A1, C5, CASP4, CRTC1, CYP2C9, DCAF1, DDX17, DDX6, DEAF1, DEF8, DFFB, DHX57, DMWD, DNMBP, EMILIN2, ETAA1, FBRS,
FH, FUT8, FUZ, G6PC3, GAMT, GNA11, GPSM3, GRM1, H2AC14, HTATSF1, IL22, KCNMB1, KCNMB4, KIAA0319L, KRAS, LAIR2, LIG3, LMNA, LPAR1, MAP2K7, MAP4, MAPK7, MAST2, MLF1, MPZL1,
MTCP1, MVD, MXD4, MYOF, MZF1, NCAPH2, NCS1, NFATC3, NR4A1, PBX2, PBXIP1, PDLIM5, PLSCR3, PNMA1, POLR3G, POMZP3, PRKDC, SEC23IP, SIGLEC6, SLC17A7, SLC7A1, SLC8B1, SPTAN1, SQSTM1, STAT5A,
SYMPK, TAX1BP3, TBC1D4, TEDC2, TMEM63A, TMT1A, TOP3A, TRD, TRMT61A, UBE2D4, UBOX5, UNC13B, USP34, WDTC1, YKT6, ZBED8, ZBTB44, ZFPL1, ZFYVE9, ZNF337, ZNF37BP, ZNF442, ZNF93

Decreased expression (99):
GPALPP1 RIPK1 CCDC6 MYO5C RNF126P1 WDR46 DOK1 ZNF32 SCYL2 ALDH3B1 PHACTR1 NSUN3 CHRNA5 TPRA1 IGSF6 ACP6 NMB IMPDH1 COL9A2 APOBEC3C CLSPN CTNNBL1 CD3D TSPAN32 BATF
CWF19L1 ERO1B SPRY1 FAM53B GPR63 CTPS2 DVL1 RHBDF1 GTF2IRD1 CBL UNKL SPATA2L DSE RPP38 PTDSS2 GIN1 APOBR DHRS9 EPHB6 ELP6 C8ORF60 ABHD17B SLC29A3 C11orf71 H2BC10
TASP1 INPP5F TYW2 ISOC2 ZNF675 SARS2 TMEM254 ZMYM3 TAOK1 ZBTB10 SGTA IFT46 URGCP APOLD1 AP4M1 HPSE ASB6 SERINC5 PSKH1 TSPOAP1 GJA1 POLM ZNF552 EXOC5 DNAL4
TIMM50 URB2 STARD8 MCRS1 ODF2 TMEM184C ABHD18 LIG4 ZNF629 CLCF1 THOC6 LSP1 E4F1 PAQR4 UNC119B THRAP3 THBS3 TRIM52 MRPL44 ACP3 LRRC42 FAM114A1 BAK1 MBTD1
